Organism: Mus musculus
Source: Enrichr library TF Perturbations Followed by Expression
Set type: genes differentially expressed after knockdown, knockout, mutation or overexpression of the named gene
Resource: http://www.ncbi.nlm.nih.gov/geo/

Up-regulated or higher (152):
Acd, Acr, Actl7a, Adam8, Adamts7, Adgrf1, Ahr, AMD1P2, Amigo1, Asns, Atp11c, Atp6v1e2, Bach2, Bcl6, Birc3, Cabyr, Cenpi, Cfd, Col9a2, Crybb1, Crybg3, Crygd, Ctsg, Cyp2w1, Cyp7b1,
Dbp, Ddc, Ddx25, DEFB103A, Drgx, Dusp10, Ehmt1, Eln, Elovl3, Etnppl, Fam13a, Fam25a, Fam72a, Fbrsl1, Fbxo27, Fev, Ffar2, Fgf21, Fign, Flywch2, Frg1, Frrs1, Fst, Ftx, Gdf15,
Gdf3, Gfer, Gna15, Gnrh1, Gpr179, Gpx2, Gucy1b2, H1f4, H4c9, Hcn3, HIST2H4A, Hmg20b, Hsbp1l1, Htr5a, Htra1, Id1, Inhbe, Irf2, Irf6, Irx6, Jade1, Kcnd3, Klf10, Klk4, Krt71,
Lat, Ly6g5b, Marchf10, Mc1r, Mesp2, Mpo, Mthfd1l, Ndufb3, Nkpd1, Noxred1, Nr4a1, Nupr1, Nxf2, Pcp4, Pcp4l1, Pdilt, Phgdh, Pitpnm1, Pkmyt1, Pou5f1, Ppp1r3g, Ppp1r42, Prkaa2, Prkd3, Prrt1,
Psma5, Ptpn18, Rec114, Reg3g, Rnf145, Rnf148, Rnf152, Rnf43, Rpia, Rpl22l1, Rpl27, Rpl30, Rtp2, S100a9, Samd4b, Sertad3, Setdb2, Sp5, Sgk2, Shd, Slc13a4, Slc22a12, Slc25a18, Sox15, Sp7,
Sprr2g, Spsb3, Sry, Sspo, Stac3, Stk33, Sucnr1, Syce3, Tbc1d16, Tff1, Tff3, Tgm1, Tiam2, Tmem39a, Tmem52b, Tmem59l, Trib3, Trim46, Trim55, Tulp1, Unc93a, Usp36, Vasn, Vegfd, Wnk4,
Zbtb39, Zc3h8

Down-regulated or lower (274):
Abca3, Abcf1, Abhd1, Abhd16a, Acer2, Acot2, Actc1, Actg2, Adap1, Adgrl4, Adsl, Akt2, Alas1, Aldh1b1, Ap1ar, Apcs, Apoa4, Apobec2, Arf5, Arfgap2, Arhgef26, Arih2, Arl4d, Armcx6, Aspscr1,
Atad3a, Atp10d, Atp12a, Atp6ap1, B3galt6, Baiap2, Bhmt, Bmal1, Btnl10, Btrc, C1qa, C1qb, C4a, Cacng8, Capza1, Card14, Casp14, Ccdc33, Ccdc57, Ccnb1ip1, Ccnj, Cd200, Cdk5r2, Cdkn1a, Ceacam3,
Cebpa, Cenpb, Cenpt, Cidea, Cish, Clec12b, Cnksr2, Cnr2, Col22a1, Col6a5, Cox6b2, Creb3l1, Csf3r, Ctrb1, Cubn, Cyp26a1, Cyp26b1, Cyp27a1, Cyp8b1, Cysltr2, Dcaf4, Ddb1, Dnajc5b, Dnmbp, Dusp14,
Dusp26, Dvl3, Dync1li1, Edn2, Eef2, Eftud2, Eif4ebp3, Eif5a, Emilin2, Eno1, Eps8l3, Ergic3, Erich5, F8, Fads1, Fads6, Fcgr4, Fer1l4, Fez2, Fgf1, Fkbp5, Flt4, Fn1, Foxf1, Foxq1,
Fxr2, Fzd4, Gadd45g, Gdpd3, Gfra1, Ggcx, Glrx, Gm2a, Gna12, Gngt2, Gpaa1, Gpr160, GPR89B, Gprc5d, Grin2c, Grin2d, Ngb, H1f0, H2bw2, Habp2, Hao2, Hebp2, Hivep1, Hjv, Hmgn2,
Hsp90ab1, Ifitm5, Ift57, Igfbp4, Igsf23, Iho1, Il1r1, Irak2, Irf2bp1, Ism1, Itih1, Itih4, Jpt1, Kat2a, Kcne2, Kcnip1, Kcnk13, Kcnk5, Kcnq4, Kctd12, Kif3b, Klc2, Klrd1, Kmo, L1cam,
Lars2, Layn, Lcn12, Lcn2, Ldhal6b, Ldhc, Lhb, Lpin1, Lrg1, Lrrc59, Lrrc66, Lrrtm1, Lurap1l, Madcam1, Magea6, Magee1, Map1b, Mbd3, Mc4r, Mc5r, Mchr1, Mcm2, Mfsd2a, Mlf2, Mreg,
Mvk, Mvp, Myh9, Nags, Neu3, Nfyc, Nipal1, Nlrp2, Myc, Nrm, Nrn1l, Nup62, Obp2a, Oit3, Orc1, Otog, Pcdhga7, Pde2a, Pex26, Pgm3, Phlda1, Phyhip, Pi16, Pigz, Pim3,
Pip5k1c, Pla2g7, Plod1, Pnliprp1, Polr2k, Ppif, Ppm1n, Ppp1r14a, Prph2, Cap1, Ptdss2, Qsox1, Rab4b, Raet1e, Rars1, Rcan2, Rhbdf2, Rmdn3, Rnd2, Rogdi, Rrm2, Saa1, Saa2, SAA3P, Sae1,
Scara5, Scrt2, Sephs2, Shb, Slc13a3, Slc16a5, Slc20a2, Slc43a1, Slc45a3, Smpd2, Smpd3, Snrpn, Xdh, Spata19, Spmip8, Spred3, Srp68, St8sia2, Steap4, Sts, Stxbp2, Sulf1, Sult1c2, Sult1e1, Taar2,
Tfap2e, Tgm2, Tie1, Tle5, Tll2, Tmed4, Treh, Tspo2, Ttc24, Ttc39a, Tubb2b, U2af2, Ube2l6, Uck1, Ugt1a9, Usp5, Vac14, Vgll4, Vsig4, Wasf1, Wsb1, Xpnpep1, Zdhhc18, Zscan2

Gene set: NANOG OE MOUSE GSE48370 CREEDSID GENE 2979
Study: GSE48370
